Organism: Homo sapiens
Source: Enrichr library LINCS L1000 Chem Pert
Set type: genes differentially expressed after treatment with a drug or compound
Resource: https://clue.io/

Up-regulated or higher (25):
- ADARB1 (adenosine deaminase RNA specific B1)
- ADD3 (adducin 3)
- ALDH9A1 (aldehyde dehydrogenase 9 family member A1)
- ALDOA (aldolase, fructose-bisphosphate A)
- CASKIN2 (CASK interacting protein 2)
- CLEC1B (C-type lectin domain family 1 member B)
- COX7A2 (cytochrome c oxidase subunit 7A2)
- DEFB1 (defensin beta 1)
- DNAJB2 (DnaJ heat shock protein family (Hsp40) member B2)
- DTNA (dystrobrevin alpha)
- EHBP1 (EH domain binding protein 1)
- G3BP2 (G3BP stress granule assembly factor 2)
- H2BC8 (H2B clustered histone 8)
- HAVCR1 (hepatitis A virus cellular receptor 1)
- HMOX1 (heme oxygenase 1)
- MAPK13 (mitogen-activated protein kinase 13)
- NOX4 (NADPH oxidase 4)
- NR4A2 (nuclear receptor subfamily 4 group A member 2)
- NTRK2 (neurotrophic receptor tyrosine kinase 2)
- PRDM5 (PR/SET domain 5)
- PRKX (protein kinase cAMP-dependent X-linked catalytic subunit)
- PTMA (prothymosin alpha)
- USP7 (ubiquitin specific peptidase 7)
- ZSCAN2 (zinc finger and SCAN domain containing 2)
- ZXDC (ZXD family zinc finger C)

Down-regulated or lower (25):
- AIMP2 (aminoacyl tRNA synthetase complex interacting multifunctional protein 2)
- ZSCAN16 (zinc finger and SCAN domain containing 16)
- HMOX2 (heme oxygenase 2)
- TANC2 (tetratricopeptide repeat, ankyrin repeat and coiled-coil containing 2)
- XPNPEP2 (X-prolyl aminopeptidase 2)
- ZNHIT3 (zinc finger HIT-type containing 3)
- ZNF783 (zinc finger protein 783)
- ARHGAP25 (Rho GTPase activating protein 25)
- ZNHIT2 (zinc finger HIT-type containing 2)
- GYS1 (glycogen synthase 1)
- HLA-DQB1 (major histocompatibility complex, class II, DQ beta 1)
- COPE (coat protein complex I subunit epsilon)
- ZNF787 (zinc finger protein 787)
- ZNHIT6 (zinc finger HIT-type containing 6)
- RUVBL1 (RuvB like AAA ATPase 1)
- FOLH1 (folate hydrolase 1)
- FAM234B (family with sequence similarity 234 member B)
- ZYX (zyxin)
- ZZEF1 (zinc finger ZZ-type and EF-hand domain containing 1)
- CAPNS1 (calpain small subunit 1)
- ZSCAN12 (zinc finger and SCAN domain containing 12)
- CLDN7 (claudin 7)
- SSTR3 (somatostatin receptor 3)
- GABRR2 (gamma-aminobutyric acid type A receptor subunit rho2)
- REEP4 (receptor accessory protein 4)

Gene list: CPC013 ASC 24H-s1043-10.0
